Organism: Homo sapiens
Source: Enrichr library Sciplex Drug Perturbation Signatures 2025
Set type: genes differentially expressed after treatment with a drug or compound
Resource: https://jaspar.elixir.no/

Up-regulated or higher (500):
PIN4, AUTS2, SLC38A6, HNRNPR, INSIG1, KAT6B, UPF2, PICALM, PRKCA, GATAD2B, TMEM156, CDC42BPA, IGSF1, FYCO1, M6PR, CAMK2D, SPG11, WDR70, HADHA, MACROD2, LPP, SPATS2L, MACF1, SPG21, CORO1B,
CERS6, EPB41L4A, KCNT2, CEACAM1, FOCAD, PALS2, ANXA8L1, PRXL2A, HDHD3, PTK2, PATJ, TUBA1C, SLF2, CNTN1, USP34, THSD4, SMYD3, SEC23IP, RPL23A, CLIP2, SRGAP1, EXD3, MDN1, SYT1, ZNF609,
VEZT, PPP4R3B, GSTP1, VMP1, CLCN7, OPTN, IWS1, DHCR7, PGRMC2, DCDC2, ACLY, GCC2, CLIP1, EIF1, CPPED1, SUMF2, PBX1, SHOC2, GRID1, DCLK2, ACOX1, MIPOL1, LAMTOR1, DSCAML1, HEXA,
RDH10, SREBF2, ZDHHC24, TLN2, NFAT5, CSTPP1, PIK3C2A, CELF1, ARHGEF11, MRPS11, TAFA5, STX8, ARPC2, ANKRD11, NDUFA10, S100A4, TXNDC15, KLHL24, MUSK, BMERB1, ABHD12, SETD1B, AMBRA1, HERC4, EXOC6B,
CYB5B, PRKD1, APBB2, QKI, PPP1CA, ALG13, FBXL20, EIF5, LDLR, DDX3X, MLPH, EXOC4, CEP85L, EGFR, MLLT10, RBM6, CKAP4, PRSS3, PCLO, PRSS23, SOS1, ITPR2, LMBRD1, PTPN3, MAP2K2,
MACROD1, SPATA6L, GPAT3, MMAB, HSPG2, PCDHB16, FGD4, MESD, BABAM2, ARHGAP17, KIAA1549, CLHC1, IGF1R, KRCC1, ACACA, DPY19L3, MNT, PHTF2, FRRS1, CCSER2, GPX2, BOD1L1, CHD6, ABHD3, DIP2B,
DYRK1B, EHD2, ABL2, IST1, SCAF11, TMEM97, SOD2, KANTR, ARHGAP35, EXOC6, CREB3L2, ZNF789, KLHL5, RBM20, LIMA1, NCKAP1, CCDC47, CHD9, GULP1, PTPRA, HNF4G, NBEA, CHORDC1, MCU, ARHGEF28,
RABGAP1, TOM1L2, GALM, ACTN4, STAT6, ACSL4, NCOA3, UBE2H, LURAP1L, FBXO41, GEN1, RPH3AL, KDM2A, SEC24A, GRB2, PTPRJ, KATNBL1, TMEM41B, STK39, VEGFB, ITFG1, ANKS1B, DNASE2, NF1, RPS6,
TALDO1, ANXA4, NR1H2, RAB3B, GALNT1, POLR3A, SERPINB1, HIP1, PUM3, MINDY2, ATP6V0D1, WWOX, FLNB, PHF12, EIF3A, EIF4G3, RORA, PCYT1A, ITM2C, MYL6, RILPL1, SQSTM1, ASXL2, MLXIP, RBM47,
BORCS5, METTL15, SORT1, SLC35F3, NTN4, ECHDC2, PHGDH, BCAT2, SLC38A10, ALCAM, RGS10, SLC25A28, PRKCI, SLC44A1, CEP89, RAD51B, BICRAL, USP49, SHTN1, PARD3, NAPEPLD, SYT17, TGFB1, FMNL2, IRS1,
DOCK3, SLC25A36, TAOK1, FDFT1, BCAS3, NQO1, TACR1, PDS5A, ATP2C1, POLA2, ARHGAP24, TRIO, CTSD, MVB12B, TMEM135, SH3D19, DNM2, ACSS2, SUMF1, TTC28, VSIG10, ANXA13, TMPRSS4, CA12, ANK3,
AOPEP, ERO1A, ZNF33B, KRT7, LRRFIP2, ROBO1, PHC3, CHKA, CYRIB, RNF217, CAMK1D, SYNE2, SFTPA2, ACYP2, CLMN, SLC2A6, RAB27B, EPB41L1, DMXL2, MED13L, TFCP2, CTSA, ACBD3, MGST1, FDPS,
PACSIN2, ABCC1, CAB39, CP, GSE1, ZFHX3, PDE8A, SUGP1, SEPHS2, TM7SF2, DSTN, SNX27, PAPSS2, PPP1R9A, JAK1, SCAND1, MBNL1, EPB41, MPV17, CAMKMT, ATXN1, CXXC1, PYGB, TLK1, MOK,
PDZD8, ETV6, CNKSR3, EEA1, BAG6, OSBPL1A, MAGI3, BMP2K, STAU1, ST3GAL5, CBFA2T2, PLEKHA7, SUPT3H, PCNX2, NEDD4L, PPP2R5E, RNASEK, PTPRF, ZBTB20, LRRC28, JMJD1C, KLHDC10, ETFB, STT3A, ZNF251,
CMBL, GPR39, AKR1C1, BNC2, PCED1B, TMCC1, MBTPS1, NINJ1, KRT18, RNF145, UQCC1, RPLP0, RFX7, TRAM1, R3HCC1, KDM4C, CEP126, EYA4, EVI5, LHPP, PLCL2, ZFP36L1, TOP6BL, FBXO43, BICDL1,
HOMER2, PTPRM, CDIN1, NSMCE2, TYW1B, DIAPH2, LHFPL2, PBX3, CYP20A1, ATXN2, RBPMS, ATP7A, FKBP10, ZNF280D, SELENOI, AKR1B1, LRMDA, PLCE1, TRPC4AP, FHIT, SF3B2, PCDH9, WDR59, MRTFA, ABTB3,
RPS21, TFDP2, LPIN1, SQLE, N4BP2L2, MPG, UGDH, TRAPPC8, IMMP2L, NR6A1, LARGE1, DYNC1LI2, FANCC, CNTNAP3, SLC39A11, MEGF8, RPLP1, LRCH3, PHACTR4, WSB1, ACBD5, WDR72, RPS11, COL4A4, SUGP2,
SMIM14, LIMCH1, ANK2, ARHGAP18, AGR2, PPP3CA, ABLIM1, NRG4, ATP6V0A1, NRIP1, ABCC4, SPOP, UBL4A, SH3PXD2A, KIF16B, ERICH1, PPP6R2, TEAD1, ZKSCAN1, SCD, TMEM120B, ZNF281, HNF1B, CACNA2D1, TRIB3,
FAM193A, TRIM37, ALDH3B1, MYOF, MROH1, RHOT1, RPF2, AHNAK2, CAPN2, NFIB, ZNF346, ATG12, FOXP1, GYS1, KATNAL2, AHCYL1, CXXC5, OBSCN, JKAMP, DLG1, GPC6, ABCA7, RNF13, PPP1R37, CADM2,
COPB2, ARHGEF3, INTS8, GK5, TTC3, UBR1, KRT8, ECH1, SLC25A29, ABI1, TACC1, ATXN7L1, RHOBTB3, MSMO1, ZMAT3, S100A10, RRAGD, EIF3B, AKT3, TRIM66, HSD17B14, WDR7, CNNM2, MAML2, ITSN1

Down-regulated or lower (500):
YWHAE, FAM13A, LAMA5, GTF3C2, CFH, PIGL, MKI67, DTNB, GORASP2, SENP6, MYO10, SLC3A2, CACNA1D, IQGAP1, NAA15, SFXN5, PRKCSH, DNM1L, KPNA4, CCND1, RRBP1, EPN2, KCMF1, NPAS2, RPL3,
KIF4A, TTC27, FTL, DSPP, TMOD3, VDAC1, PPM1G, KIF5B, MYH10, PM20D1, STT3B, RPL7A, FLNA, CTNND1, RANBP17, CHCHD2, DDX55, CCT5, MUC5B, PPP1R10, ELF2, TPR, CLSTN1, ASH1L, NSD2,
PLCB4, COPA, NCOA6, DOCK10, ELMO1, ABCC3, CENPF, TXNRD1, CLTA, CRIM1, LAMB1, PRPF40A, IL13RA1, PIAS1, ELL2, PBRM1, PTMA, EGR1, BRD4, ENAH, PA2G4, CTBP2, EPS15, HJURP, CAPRIN1,
POM121, NRDE2, MAPK1, RPS3, PMEPA1, PUS7, FARP2, MAP3K14, LDHA, GCLM, TNPO1, ERC1, KIF2A, PON2, LSM14A, MORF4L1, DCBLD2, ITGB5, BIRC6, TASP1, TTL, FSTL4, MCM4, DYNC1H1, IQCJ-SCHIP1,
RPL15, RPS5, PAQR5, ROCK2, GIGYF2, DGKD, POLR1A, LPAR1, CPNE8, ZCCHC7, RAB10, EPC1, ALDH1A1, BICC1, HIF1A, KPNA2, FOXK2, EIF4G1, MPRIP, KDELR1, PLD5, KANSL1, GANAB, SNRPB, RPS23,
FNBP4, KDM5A, NOSTRIN, IRS2, PSMD1, FEZ2, TP63, NUCKS1, CDS2, FAM135A, RPTOR, PIGF, TJP1, PSMD11, CLU, TMBIM6, DOCK1, TNFAIP8, SPECC1, CEP192, SND1, FANCD2, UBE2G1, HNRNPU, PSD3,
USP47, MAP3K20, PSMA7, NR4A2, TMEM51, DNMT1, CASP8AP2, SGMS1, TBK1, ALDH3A1, RFWD3, KHDC4, SAMD8, RPAP2, RPL37A, FOXK1, EHBP1, OGA, PPP6R3, PDIA4, HSPA5, LPGAT1, FAF1, VCAN, FBXO21,
NSD3, SMC4, GTF2F2, NFATC2IP, NUP153, MYO5C, B4GALT5, GSPT1, CREB1, PDIA3, ITGB1, CALU, ASPM, MYO19, WDR82, ZNF207, CANX, NFE2L2, DENND5B, ARHGAP26, CSNK2A2, PALLD, EPAS1, NRF1, SBNO1,
NR1D2, LEO1, WASHC5, DENND1A, NCAPD2, LRRFIP1, FCGBP, IGFBP4, NEDD9, SKIL, WWP1, EIF4B, RPS16, NCOR2, PDLIM1, MCPH1, XPO1, PIGU, PHLPP1, CYFIP1, NCOR1, HERC2, HSP90AB1, UBASH3B, TLN1,
TOP2A, ATAD2B, SCFD1, PPP2R2A, DKK1, GOLGB1, IER3, CPT1A, CDC123, NUP214, FOSL1, ASPH, MORC4, PRPF3, FGA, NOP58, TOP3A, PTP4A1, NR3C1, NRCAM, PDE4D, CDC25C, HDLBP, HSP90B1, RPL28,
FARP1, DNAJC11, MTHFD1L, NPLOC4, PKM, ZNF638, ZMYM2, KIF18B, COL4A5, COG4, GSR, NAMPT, AFF1, SERINC5, DIAPH1, ZMYND8, PLAUR, TM4SF1, CHCHD3, YME1L1, KMT5B, AP1G1, GRAMD1A, ADGRG6, DDX46,
SSR1, PPP1R12A, PON3, ATP1B3, TMEM184B, ERBIN, UBB, CCT3, CDK5RAP2, REST, MIS18BP1, CHPT1, SLC12A2, SAMD4B, TPM4, HNRNPC, CDC42EP4, CUL4A, LIMD1, CDK6, PROS1, CD55, GXYLT1, AP3D1, CSDE1,
ZNRF3, SMURF2, GCNT2, AKR1C2, GDI2, ARID4B, CMIP, BICD1, SEMA3C, PER2, SHANK2, RAB3GAP2, AKAP12, MSH3, SLC45A4, ARHGAP21, DCAF6, PPP4R3A, KTN1, PUM1, METTL16, UBE2R2, PRC1, QSER1, COMMD1,
ZRANB3, RACK1, PPP2R2C, SNRPD2, SLC23A1, RAD23B, FAU, SCFD2, SMAD2, AP2B1, UBE2Z, SEPTIN9, XRCC5, CORO2A, SNRPA, IPO9, CTPS2, EZR, KIF13A, SRPK2, KIF11, MYO9A, SPPL2A, BAZ1B, CPLX2,
NEMF, GPRC5A, EGLN1, BTBD1, ATP2B1, PLEC, UBE2K, USP15, PHACTR2, GRB14, WWC1, CSGALNACT1, CD109, NR4A1, ENO1, OSBPL10, ST6GAL2, ASXL1, TAOK3, PAIP2, SMAD3, FNDC3B, ARTN, RESF1, MED29,
MYO9B, SEC23A, BMPR1B, PCSK5, DPP8, RBM10, INTS9, TRPC1, SPTBN1, ACSL3, TMEM230, POLR2A, WAC, FANCA, RNF149, KIFC3, OLA1, TNFRSF10B, ACAP2, SERPINA2, ITGA6, FRMD3, PTPN12, SYNJ2, FER,
PRR12, XBP1, DBF4B, JPT1, MAP4K3, HSPD1, TRA2B, TCERG1, TP53I3, AKAP13, YWHAZ, PRELID2, RNF19A, CEP170, SETBP1, HSP90AA1, ETFA, GGNBP2, RPS15, PDE10A, TPX2, DTD1, SLC7A11, ANP32B, PGK1,
YWHAQ, PUM2, SMAD6, ASAP2, IMMT, MUC5AC, CUX1, PAPPA, ARID1B, TBC1D8, NUFIP2, BCL2L1, NUP98, FILIP1, FAT1, MMS19, DOCK5, HLTF, OSBPL9, SMU1, CCNYL1, AQR, CALR, ANKH, ETF1,
ITGA3, SP3, DAPK1, DIS3L2, RTTN, RHPN2, FAM107B, UBA2, KYNU, CSE1L, PKP4, RIOK3, SREK1, PDIA6, PRKDC, IGFBP3, KMT2C, RPL19, CMSS1, POLR2L, USP32, GOLM1, BMPR1A, ARID4A, TMSB4X,
GRAMD1B, CLASP1, GAPDH, FN1, PPP4R2, BTN3A3, H3-3B, RPL4, MYO1E, RBFOX3, TGIF1, VPS72, FAF2, HNRNPUL1, ILRUN, ERRFI1, TTC17, SPINT2, RPL13A, PTGR1, NCAPG2, PLIN4, TNPO3, TNKS, PDLIM5

Set: A549 LAPATINIB 10UM 24H
